# ethotoin-3892

Organism: Homo sapiens
Source: Harmonizome dataset CMAP Signatures of Differentially Expressed Genes for Small Molecules
Set type: small molecule perturbation
Association: gene-small molecule associations by differential expression of gene following small molecule perturbation
Measurement: gene expression by microarray

Increased expression (99):
PKDREJ PARVB NCR2 GAB1 LLGL1 OTOR CD84 SIRT5 GPR21 GABRA2 PARP3 MAPK11 STAT2 MMP11 PVT1 PTGIS MR1 RNF126P1 CCL27 MMP14 EDIL3 TSHZ2 G3BP1 CDC14B RPL7
ALCAM LINC01587 DOCK9 AFDN PCDHGA3 TRD SIGLEC8 TBXA2R ZNF384 ONECUT1 ALDH3A1 PLSCR2 SIM2 IGHA1 ANO2 TMPRSS4 KRTAP4-7 N4BP2L1 TPSG1 LHX1 ATPAF2 CACNB1 TLE2 GABRQ ATP2B2
GJA8 GRIN2C MAFF B3GAT1 TJAP1 CEACAM21 RGS4 HKDC1 PTGES CTSE STMN4 DGCR5 VEZT A2M SLAMF8 CLCN7 SNRK GSTA3 RBFOX1 HYMAI OLFML2B ITPR1 KCNAB1 AGRN XRCC6
PAX8 GGA1 OCLM IRF8 PARVA LOC100130741 CD79B MUC2 RAMP2 GK MYL4 TCEAL2 C1QTNF1 DDX28 GRIK5 GDPD2 LYZL6 LRCH4 PNLIPRP1 RGS12 MAPK8IP3 LTK WT1-AS FXYD5

Decreased expression (98):
- CROT (carnitine O-octanoyltransferase)
- MAP4K2 (mitogen-activated protein kinase kinase kinase kinase 2)
- P2RY6 (pyrimidinergic receptor P2Y6)
- SLC44A1 (solute carrier family 44 member 1)
- MAST3 (microtubule associated serine/threonine kinase 3)
- ACSF2 (acyl-CoA synthetase family member 2)
- SIX1 (SIX homeobox 1)
- GOLGA8B (golgin A8 family member B)
- RAB3A (RAB3A, member RAS oncogene family)
- NECTIN3 (nectin cell adhesion molecule 3)
- BIRC7 (baculoviral IAP repeat containing 7)
- RNF208 (ring finger protein 208)
- CACNA1H (calcium voltage-gated channel subunit alpha1 H)
- DRC9 (dynein regulatory complex subunit 9)
- CBR3 (carbonyl reductase 3)
- MINDY3 (MINDY lysine 48 deubiquitinase 3)
- MICAL1 (microtubule associated monooxygenase, calponin and LIM domain containing 1)
- TGFBI (transforming growth factor beta induced)
- RPIA (ribose 5-phosphate isomerase A)
- H2AC11 (H2A clustered histone 11)
- CAMK1 (calcium/calmodulin dependent protein kinase I)
- CDKL3 (cyclin dependent kinase like 3)
- CLN6 (CLN6 transmembrane ER protein)
- ZNF428 (zinc finger protein 428)
- POR (cytochrome p450 oxidoreductase)
- LSM14B (LSM family member 14B)
- SLC29A2 (solute carrier family 29 member 2)
- BBS7 (Bardet-Biedl syndrome 7)
- CCNT1 (cyclin T1)
- ZBED1 (zinc finger BED-type containing 1)
- IRF7 (interferon regulatory factor 7)
- UBXN8 (UBX domain protein 8)
- HSD17B1 (hydroxysteroid 17-beta dehydrogenase 1)
- HMOX1 (heme oxygenase 1)
- C3 (complement C3)
- IGSF1 (immunoglobulin superfamily member 1)
- LZTS3 (leucine zipper tumor suppressor family member 3)
- TPK1 (thiamin pyrophosphokinase 1)
- RALGPS2 (Ral GEF with PH domain and SH3 binding motif 2)
- PCDHB8 (protocadherin beta 8)
- ZNF571 (zinc finger protein 571)
- CABYR (calcium binding tyrosine phosphorylation regulated)
- GLB1L2 (galactosidase beta 1 like 2)
- PLA2G10 (phospholipase A2 group X)
- XYLT2 (xylosyltransferase 2)
- MTERF1 (mitochondrial transcription termination factor 1)
- TRPV6 (transient receptor potential cation channel subfamily V member 6)
- ZC3H3 (zinc finger CCCH-type containing 3)
- CYP26A1 (cytochrome P450 family 26 subfamily A member 1)
- ZNF137P (zinc finger protein 137, pseudogene)
- ZKSCAN3 (zinc finger with KRAB and SCAN domains 3)
- NUDT18 (nudix hydrolase 18)
- ASB8 (ankyrin repeat and SOCS box containing 8)
- LMO2 (LIM domain only 2)
- CES3 (carboxylesterase 3)
- ARHGEF17 (Rho guanine nucleotide exchange factor 17)
- FBXO22 (F-box protein 22)
- PDPR (pyruvate dehydrogenase phosphatase regulatory subunit)
- KLHL25 (kelch like family member 25)
- FUT1 (fucosyltransferase 1 (H blood group))
- TEP1 (telomerase associated protein 1)
- GAMT (guanidinoacetate N-methyltransferase)
- TMEM38B (transmembrane protein 38B)
- PLEKHG6 (pleckstrin homology and RhoGEF domain containing G6)
- TOM1 (target of myb1 membrane trafficking protein)
- ARSB (arylsulfatase B)
- DEAF1 (DEAF1 transcription factor)
- STRN (striatin)
- PYCR3 (pyrroline-5-carboxylate reductase 3)
- IRF2BP1 (interferon regulatory factor 2 binding protein 1)
- ZNF813 (zinc finger protein 813)
- NUBPL (NUBP iron-sulfur cluster assembly factor, mitochondrial)
- SEC61A2 (SEC61 translocon subunit alpha 2)
- SLC68A1 (solute carrier family 68 member 1)
- TMEM45A (transmembrane protein 45A)
- NKAIN1 (sodium/potassium transporting ATPase interacting 1)
- PARP16 (poly(ADP-ribose) polymerase family member 16)
- CALML5 (calmodulin like 5)
- ENTPD7 (ectonucleoside triphosphate diphosphohydrolase 7)
- MAP3K8 (mitogen-activated protein kinase kinase kinase 8)
- CUL9 (cullin 9)
- ASPSCR1 (ASPSCR1 tether for SLC2A4, UBX domain containing)
- PRSS53 (serine protease 53)
- CLGN (calmegin)
- LINC00339 (long independently transcribed non-coding RNA 339)
- MTHFS (methenyltetrahydrofolate synthetase)
- PLEKHF1 (pleckstrin homology and FYVE domain containing 1)
- ACAD10 (acyl-CoA dehydrogenase family member 10)
- CENPQ (centromere protein Q)
- ERO1A (endoplasmic reticulum oxidoreductase 1 alpha)
- CEP72 (centrosomal protein 72)
- CRABP1 (cellular retinoic acid binding protein 1)
- WDR33 (WD repeat domain 33)
- ONECUT2 (one cut homeobox 2)
- POP1 (POP1 ribonuclease P/MRP subunit)
- NME3 (NME/NM23 nucleoside diphosphate kinase 3)
- GALK1 (galactokinase 1)
- LINS1 (lines homolog 1)
